AB-85-YK41_0.1uM
Homo sapiens, Harmonizome dataset NIBR DRUG-seq U2OS MoA Box Gene Expression Profiles

Dose=0.1uM, Racecadotril, Neprilysin (Enkephalinase, Neutral Endopeptidase, NEP) Inhibitors targeting MME (Novartis, 107751)

Link: https://pubchem.ncbi.nlm.nih.gov/compound/107751
Set type: drug perturbation
Association: gene-drug perturbation associations by differential expression of gene following drug perturbation
Measurement: gene expression by RNA-seq

Increased expression (6):
SNRPD2 GLS2 MYL2 SPCS1 ENAM RPS18
